Gene set: LJP008 A375 24H-I-BET151-10
Species: Homo sapiens
Database: Enrichr library LINCS L1000 Chem Pert
Set type: genes differentially expressed after treatment with a drug or compound
Resource: https://clue.io/

Up-regulated or higher (135):
- SLC19A2 (solute carrier family 19 member 2)
- MYO1D (myosin ID)
- ID2 (inhibitor of DNA binding 2)
- PRKAR2B (protein kinase cAMP-dependent type II regulatory subunit beta)
- EEF1A2 (eukaryotic translation elongation factor 1 alpha 2)
- SERINC5 (serine incorporator 5)
- MT1X (metallothionein 1X)
- DUSP5 (dual specificity phosphatase 5)
- DRAP1 (DR1 associated protein 1)
- PBX3 (PBX homeobox 3)
- CCDC85B (coiled-coil domain containing 85B)
- RGS2 (regulator of G protein signaling 2)
- GULP1 (GULP PTB domain containing engulfment adaptor 1)
- H2BC5 (H2B clustered histone 5)
- TPM2 (tropomyosin 2)
- TBX3 (T-box transcription factor 3)
- TCFL5 (transcription factor like 5)
- FBXO21 (F-box protein 21)
- EPHX1 (epoxide hydrolase 1)
- MMP1 (matrix metallopeptidase 1)
- CALM1 (calmodulin 1)
- LIPG (lipase G, endothelial type)
- ATP1B1 (ATPase Na+/K+ transporting subunit beta 1)
- EZR (ezrin)
- GEM (GTP binding protein overexpressed in skeletal muscle)
- CKB (creatine kinase B)
- PXDN (peroxidasin)
- CDKN1C (cyclin dependent kinase inhibitor 1C)
- PCDH9 (protocadherin 9)
- AFF1 (ALF transcription elongation factor 1)
- HHEX (hematopoietically expressed homeobox)
- GSN (gelsolin)
- H2BC7 (H2B clustered histone 7)
- LCN2 (lipocalin 2)
- XK (X-linked Kx blood group antigen, Kell and VPS13A binding protein)
- NR4A2 (nuclear receptor subfamily 4 group A member 2)
- SFRP4 (secreted frizzled related protein 4)
- ENPP1 (ectonucleotide pyrophosphatase/phosphodiesterase 1)
- MYO6 (myosin VI)
- VCL (vinculin)
- JUNB (JunB proto-oncogene, AP-1 transcription factor subunit)
- DNAJB4 (DnaJ heat shock protein family (Hsp40) member B4)
- COL14A1 (collagen type XIV alpha 1 chain)
- THBD (thrombomodulin)
- AMFR (autocrine motility factor receptor)
- COX7A1 (cytochrome c oxidase subunit 7A1)
- RHOV (ras homolog family member V)
- PPP2R5A (protein phosphatase 2 regulatory subunit B'alpha)
- H2BC6 (H2B clustered histone 6)
- H2BC4 (H2B clustered histone 4)
- DUSP1 (dual specificity phosphatase 1)
- AKR7A2 (aldo-keto reductase family 7 member A2)
- VLDLR (very low density lipoprotein receptor)
- TXNRD1 (thioredoxin reductase 1)
- ATF3 (activating transcription factor 3)
- AKR1B10 (aldo-keto reductase family 1 member B10)
- CAPG (capping actin protein, gelsolin like)
- TUBB2A (tubulin beta 2A class IIa)
- FLRT2 (fibronectin leucine rich transmembrane protein 2)
- NQO1 (NAD(P)H quinone dehydrogenase 1)
- PBXIP1 (PBX homeobox interacting protein 1)
- GPATCH8 (G-patch domain containing 8)
- ZNF185 (zinc finger protein 185 with LIM domain)
- ARFGEF1 (ARF guanine nucleotide exchange factor 1)
- ISG20 (interferon stimulated exonuclease gene 20)
- H1-2 (H1.2 linker histone, cluster member)
- H3C10 (H3 clustered histone 10)
- TGFBR2 (transforming growth factor beta receptor 2)
- STXBP1 (syntaxin binding protein 1)
- H2BC9 (H2B clustered histone 9)
- CDKN1A (cyclin dependent kinase inhibitor 1A)
- BLNK (B cell linker)
- ID1 (inhibitor of DNA binding 1)
- ZFP36 (ZFP36 zinc finger CCCH-type)
- ALCAM (activated leukocyte cell adhesion molecule)
- LGMN (legumain)
- CCDC92 (coiled-coil domain containing 92)
- H2AC6 (H2A clustered histone 6)
- MIR22HG (MIR22 host gene)
- SQSTM1 (sequestosome 1)
- CALCA (calcitonin related polypeptide alpha)
- DNAJC6 (DnaJ heat shock protein family (Hsp40) member C6)
- CCN5 (cellular communication network factor 5)
- CYBA (cytochrome b-245 alpha chain)
- TAX1BP3 (Tax1 binding protein 3)
- JAK1 (Janus kinase 1)
- ALDOC (aldolase, fructose-bisphosphate C)
- PLS3 (plastin 3)
- CRISPLD2 (cysteine rich secretory protein LCCL domain containing 2)
- NR4A3 (nuclear receptor subfamily 4 group A member 3)
- ASMTL (acetylserotonin O-methyltransferase like)
- TM7SF2 (transmembrane 7 superfamily member 2)
- DUSP10 (dual specificity phosphatase 10)
- MARCKSL1 (MARCKS like 1)
- RGS1 (regulator of G protein signaling 1)
- ISG15 (ISG15 ubiquitin like modifier)
- RPS4Y1 (ribosomal protein S4 Y-linked 1)
- EPHA3 (EPH receptor A3)
- PRDM2 (PR/SET domain 2)
- PEG10 (paternally expressed 10)
- BTG2 (BTG anti-proliferation factor 2)
- CD24 (CD24 molecule)
- NR4A1 (nuclear receptor subfamily 4 group A member 1)
- GADD45B (growth arrest and DNA damage inducible beta)
- FOSB (FosB proto-oncogene, AP-1 transcription factor subunit)
- LBH (LBH regulator of Wnt signaling pathway)
- ADIRF (adipogenesis regulatory factor)
- OSR2 (odd-skipped related transciption factor 2)
- MATN2 (matrilin 2)
- PRKAR1A (protein kinase cAMP-dependent type I regulatory subunit alpha)
- WASHC4 (WASH complex subunit 4)
- BBLN (bublin coiled coil protein)
- RRAD (RRAD, Ras related glycolysis inhibitor and calcium channel regulator)
- CTSK (cathepsin K)
- CEMIP2 (cell migration inducing hyaluronidase 2)
- PLS1 (plastin 1)
- NT5E (5'-nucleotidase ecto)
- H2BC12L (H2B clustered histone 12 like)
- SERPINB1 (serpin family B member 1)
- CDH11 (cadherin 11)
- TSPAN13 (tetraspanin 13)
- IFI6 (interferon alpha inducible protein 6)
- VAT1 (vesicle amine transport 1)
- FOXO1 (forkhead box O1)
- G6PD (glucose-6-phosphate dehydrogenase)
- BNIP3 (BCL2 interacting protein 3)
- HSPA1A (heat shock protein family A (Hsp70) member 1A)
- CD9 (CD9 molecule)
- MSX1 (msh homeobox 1)
- BIK (BCL2 interacting killer)
- SHTN1 (shootin 1)
- RASSF2 (Ras association domain family member 2)
- H2BC12 (H2B clustered histone 12)
- CA2 (carbonic anhydrase 2)
- ANO10 (anoctamin 10)

Down-regulated or lower (92):
PRSS23 ZIC1 S100A9 COL4A2 CHEK1 KRT18 KRT17 PTX3 CDC42EP3 CTSS MRPL3 PCOLCE ATF1 RSL1D1 GPR171 PSMB8 TIPIN CCNA2 TNS3 HSPB1 FYB1 GRWD1 TUSC3 SLC20A1 HSPD1
MECOM MCM2 DPYD MPPED2 SLC16A1 PDZK1 GLIPR1 IRAK3 SLC1A3 SLC5A6 FXYD3 TMPRSS2 VCAN ACAA2 AZGP1 MTMR2 CYB561 IFRD2 DRAM1 UTP14A HLA-DQB1 TLR4 JADE2 TGFBI PPIF
CRYBG1 ODAM TPM1 FKBP11 TSPAN4 CXCL14 S100A12 TRBC1 SNX10 ZNF91 MOK MCM5 SORL1 TOX CA12 COL6A2 ELOVL6 SORBS3 CCDC86 SLC1A1 POSTN COL3A1 COL6A3 ALOX5 CD59
ERBB3 GOLT1B DAXX ABCE1 FNDC3B MAL COL1A2 ANK3 RPS11 HMGCS2 BCAT1 PLBD1 FEN1 TNFAIP6 BACE2 POLE2 HLA-DMA
